Organism: Homo sapiens
Source: Enrichr library HDSigDB Human 2021
Set type: gene signatures collected for Huntington's disease research
Resource: https://www.hdinhd.org/

Genes (140):
DUSP19, RMC1, NTM, CELF1, AGAP1, DECR1, ZMYM3, SLC16A2, PCDHAC2, IFITM10, EBPL, RNF227, CCNG2, KLF13, SEC24D, GLIPR1, ARHGAP5, DUSP26, MIMS2, CENPA, ACTN2, COQ3, PCDHA5, EID1, AKR1C2,
PCDHAC1, UBE2A, PCDHA3, ADAT3, SUV39H1, BCL2L11, AKR1C3, AKR1C4, SLC35F4, SEMA4D, GABRA2, GSTP1, RAB8B, PCDHA13, SLC2A1, PCDHA11, PCDHA6, C1QTNF12, SYT17, UBE2K, RHOB, ACAN, WNT7B, EIF1AX, PCDHA2,
MGLL, SAMD4A, BIN1, CPNE6, SERBP1, PCDHA10, AGMAT, ZNF148, CD151, XPR1, ARMC10, CD81, TAB2, ENDOD1, PRKCG, PLAT, MAPK1, RALGPS2, FANCL, CPS1, BSDC1, TPPP3, IGBP1, SEMA4A, STAMBPL1,
RHOQ, HUNK, ABCC5, MRPL3, SSB, BID, CLIP4, MYH14, GGA2, YME1L1, PCDHA1, NVL, HSD17B10, TSC22D1, NACC2, OLFM3, NIFK, AKTIP, EIF1AY, NEO1, KCNMB2, DOCK9, SCAMP4, FOXO3, NNAT,
TGFBR2, GCNT2, PDE4B, PCDHA4, TRIM37, SORBS1, RPS6, JAK2, CAMKK1, PDE1A, FAM114A1, PCDHA8, TASP1, COX6A2, PCDHA9, LRRC3B, FAAP24, ST6GALNAC5, PPP4R2, AKT1, TLE1, GAP43, CACNB3, TMEM38B, IGBP1C,
HMGN5, RAC1, SH3D19, PCDHA7, CDT1, TMEM167A, AKR1C1, CEP89, JPT1, ARMCX5, RPL15, SPINT2, CLU, MSRA, CDK14

Gene set: Amygdala And Hippocampal Pyramidal Neuron Gene Module PMID19638972
Study: PMID:19638972
